Organism: Homo sapiens
Source: CM4AI KOLF21J CRISPRi Gene Perturbation Atlas, Harmonizome

Up-regulated genes (269):
MUCL1, DQX1, TPP2, MATN4, GTF2H5, GSTA2, SLC25A45, MYF6, CD8B2, CHCHD2, FOXD1, RPP25L, CTNNA1, GCNT3, SDHC, SDHAF4, PTPN22, PLG, CNN3, AKR7L, LRRC3C, ABCG5, PDHA1, TGM3, C1QL3,
GNLY, RRAD, CD80, TRMT112, SLC24A4, NDUFB9, SLC25A28, HHATL, NRIP2, IDI2, CLEC12A, HS3ST6, CCT2, ODAPH, SCFD2, FGF21, PCDHGA6, GSG1L, IGF2BP2, TMEM119, IL6, EEF1G, SEL1L2, COMMD10, LYSET,
SLCO2B1, CYFIP1, SOD1, SNRPD1, GABRR2, SLC4A7, P2RY2, LYZ, SBSN, RCC2, TIMM21, ACOD1, CD5, MYOC, MRO, APOC4, OR9Q1, MYO1A, MED6, H2AC20, AGA, CIMIP5, ZBTB16, CYP2C19, OR1I1,
HBG2, HPR, WNT8B, FBXO44, CLCNKA, LONRF3, BOD1L2, TMEM258, FAM89B, ADAMTSL2, SCN2B, NTSR2, DSG3, CBX8, PSEN2, KIAA1755, NME5, PTPRN, CRTAM, FMR1NB, EBF4, MICAL1, LST1, OR56A4, MYOZ1,
PRM1, SGCA, SLC35G6, SLC45A2, CHRNA10, RLIM, GPR52, H3-7, ADGRF1, MLANA, IRGM, CAGE1, H2AC11, LTK, ZNF792, RGS4, H1-5, SLC10A5, LOC124906010, SCML4, ADAT3, BAALC, TMSB15C, CHLSN, DLL4,
HHEX, ST18, MAP4K4, PLD6, KDM6B, HYDIN, PRODH2, CNTNAP4, SPTBN5, ITIH6, ALDH3B2, MAP3K8, CYB5D2, ST6GALNAC5, SCT, HAPSTR2, CLDN34, CD86, EDN1, SPRR2A, GDA, MOB3A, PHOSPHO1, MMP12, PRR18,
CDKN2C, R3HCC1, CCDC171, LTB4R, GDF7, KCNC2, PPP1R3G, CNTF, KLHL35, GRPEL2, SVOP, OTUD6A, TTYH2, IPO13, TSLIG2, APPL2, NWD2, SLC24A5, EYA4, SPHKAP, OR7D2, DAB2IP, TNFRSF9, KRTAP5-11, SLC39A5,
SPRING1, ERVV-2, RTL6, ZGPAT, IL12A, ANO1, OR11A1, TTLL2, BTC, TMEM238L, VAMP3, PRB1, CDAN1, NLRP9, WDR47, KDM7A, F2, VGF, RETREG3, SLC6A20, FUT6, OR52E5, PANK1, PARP9, COX7A1,
CCDC9B, GALNTL5, TMPPE, TSPAN19, PSMB10, CAPN9, NECTIN4, KCNAB1, NR5A1, MDM2, TSGA13, CERKL, HP1BP3, SOX18, SRL, IL2RG, PHTF2, KCNJ1, DLX3, SDS, TNFRSF18, EDDM3A, DHX36, LOC124903372, LEPROTL1,
CDKN2B, AURKAIP1, NCF1, ARHGAP20, NFYC, C7orf57, UBE2L5, ULK4, ADGRA1, OR7C1, IL18R1, DCBLD2, POLR2J3, NARS2, FGF22, TPPP3, VCX2, ALLC, CARD9, ZNF75D, TTC24, ZFP57, IL1R1, CDH10, TIAM2,
GRM2, ADAMTS9, C9, CFAP99, DNTT, HAMP, HNF1B, SLC5A11, FAM229A, KISS1, NXPE4, VSTM1, CLRN2, RNF113B, PLEKHG7, C20orf144, INSM1, SLC16A6, OR8D4

Silenced gene: INO80E
